STOCK1N-28457-6906
Homo sapiens, Harmonizome dataset CMAP Signatures of Differentially Expressed Genes for Small Molecules

Set type: small molecule perturbation
Association: gene-small molecule associations by differential expression of gene following small molecule perturbation
Measurement: gene expression by microarray

Increased expression (97):
- ALMS1 (ALMS1 centrosome and basal body associated protein)
- ALPK1 (alpha kinase 1)
- APLP1 (amyloid beta precursor like protein 1)
- APP (amyloid beta precursor protein)
- ATAD3A (ATPase family AAA domain containing 3A)
- ATP10A (ATPase phospholipid transporting 10A (putative))
- ATP11B (ATPase phospholipid transporting 11B (putative))
- ATP9A (ATPase phospholipid transporting 9A)
- BCAM (basal cell adhesion molecule (Lutheran blood group))
- BFSP1 (beaded filament structural protein 1)
- BLVRA (biliverdin reductase A)
- BRWD1 (bromodomain and WD repeat domain containing 1)
- C14orf132 (chromosome 14 open reading frame 132)
- CALML4 (calmodulin like 4)
- CCPG1 (cell cycle progression 1)
- DDR1-DT (DDR1 divergent transcript)
- DLX4 (distal-less homeobox 4)
- DRD2 (dopamine receptor D2)
- EGLN3 (egl-9 family hypoxia inducible factor 3)
- EMID1 (EMI domain containing 1)
- ERCC2 (ERCC excision repair 2, TFIIH core complex helicase subunit)
- F3 (coagulation factor III, tissue factor)
- FADS2 (fatty acid desaturase 2)
- FASTKD2 (FASTK mitochondrial RNA regulator 2)
- FCF1 (FCF1 rRNA-processing protein)
- FILIP1L (filamin A interacting protein 1 like)
- FOXD1 (forkhead box D1)
- FSHB (follicle stimulating hormone subunit beta)
- FZR1 (fizzy and cell division cycle 20 related 1)
- GSDMB (gasdermin B)
- H4C6 (H4 clustered histone 6)
- HDAC7 (histone deacetylase 7)
- HDLBP (high density lipoprotein binding protein)
- HIF1AN (hypoxia inducible factor 1 subunit alpha inhibitor)
- HNRNPA3P1 (heterogeneous nuclear ribonucleoprotein A3 pseudogene 1)
- HOXA4 (homeobox A4)
- JMJD4 (jumonji domain containing 4)
- JUN (Jun proto-oncogene, AP-1 transcription factor subunit)
- KDM4B (lysine demethylase 4B)
- KREMEN2 (kringle containing transmembrane protein 2)
- MAP2K5 (mitogen-activated protein kinase kinase 5)
- MAP3K4 (mitogen-activated protein kinase kinase kinase 4)
- MAPK12 (mitogen-activated protein kinase 12)
- MED28 (mediator complex subunit 28)
- MKS1 (MKS transition zone complex subunit 1)
- MPP2 (MAGUK p55 scaffold protein 2)
- MTA1 (metastasis associated 1)
- MTM1 (myotubularin 1)
- MVP (major vault protein)
- MYL4 (myosin light chain 4)
- MZT2B (mitotic spindle organizing protein 2B)
- NAB1 (NGFI-A binding protein 1)
- NCKIPSD (NCK interacting protein with SH3 domain)
- NDUFB8 (NADH:ubiquinone oxidoreductase subunit B8)
- NME5 (NME/NM23 family member 5)
- NMT2 (N-myristoyltransferase 2)
- NUP160 (nucleoporin 160)
- OGFR (opioid growth factor receptor)
- PDGFA (platelet derived growth factor subunit A)
- PELP1 (proline, glutamate and leucine rich protein 1)
- PHLDA1 (pleckstrin homology like domain family A member 1)
- PIGN (phosphatidylinositol glycan anchor biosynthesis class N)
- PPM1B (protein phosphatase, Mg2+/Mn2+ dependent 1B)
- PTMA (prothymosin alpha)
- PTPRCAP (protein tyrosine phosphatase receptor type C associated protein)
- QTGAL (queuosine-tRNA galactosyltransferase)
- RANBP3 (RAN binding protein 3)
- RELN (reelin)
- RND2 (Rho family GTPase 2)
- RNF19B (ring finger protein 19B)
- S100A4 (S100 calcium binding protein A4)
- SCAPER (S-phase cyclin A associated protein in the ER)
- SERPINB9 (serpin family B member 9)
- SF3A2 (splicing factor 3a subunit 2)
- SHANK2 (SH3 and multiple ankyrin repeat domains 2)
- SIAH1 (siah E3 ubiquitin protein ligase 1)
- SLC25A16 (solute carrier family 25 member 16)
- SLC25A44 (solute carrier family 25 member 44)
- SMAD4 (SMAD family member 4)
- SPAM1 (sperm adhesion molecule 1)
- SRC (SRC proto-oncogene, non-receptor tyrosine kinase)
- SSH3 (slingshot protein phosphatase 3)
- STK11 (serine/threonine kinase 11)
- SYNJ2 (synaptojanin 2)
- TCF3 (transcription factor 3)
- TMEM121 (transmembrane protein 121)
- TPM1 (tropomyosin 1)
- TPMT (thiopurine S-methyltransferase)
- TRAIP (TRAF interacting protein)
- TRMO (tRNA methyltransferase O)
- XRCC4 (X-ray repair cross complementing 4)
- ZNF276 (zinc finger protein 276)
- ZNF329 (zinc finger protein 329)
- ZNF492 (zinc finger protein 492)
- ZNF668 (zinc finger protein 668)
- ZNF79 (zinc finger protein 79)
- ZNF8 (zinc finger protein 8)

Decreased expression (98):
- ACIN1 (apoptotic chromatin condensation inducer 1)
- ALDH18A1 (aldehyde dehydrogenase 18 family member A1)
- ALG3 (ALG3 alpha-1,3- mannosyltransferase)
- ANKRD36 (ankyrin repeat domain 36)
- ARHGEF5 (Rho guanine nucleotide exchange factor 5)
- ASAP1 (ArfGAP with SH3 domain, ankyrin repeat and PH domain 1)
- AURKB (aurora kinase B)
- BCL9 (BCL9 transcription coactivator)
- BSG (basigin (Ok blood group))
- CAD (carbamoyl-phosphate synthetase 2, aspartate transcarbamylase, and dihydroorotase)
- CCNL2 (cyclin L2)
- CDC37 (cell division cycle 37, HSP90 cochaperone)
- CDC42EP1 (CDC42 effector protein 1)
- CHRNA5 (cholinergic receptor nicotinic alpha 5 subunit)
- CLCN2 (chloride voltage-gated channel 2)
- CLDND1 (claudin domain containing 1)
- CRIP2 (cysteine rich protein 2)
- CUZD1 (CUB and zona pellucida like domains 1)
- CWF19L1 (CWF19 like cell cycle control factor 1)
- CYBA (cytochrome b-245 alpha chain)
- DBNDD1 (dysbindin domain containing 1)
- DCAF13 (DDB1 and CUL4 associated factor 13)
- DDA1 (DET1 and DDB1 associated 1)
- DHX38 (DEAH-box helicase 38)
- EFNA3 (ephrin A3)
- EIF2S3 (eukaryotic translation initiation factor 2 subunit gamma)
- ERF (ETS2 repressor factor)
- ERI3 (ERI1 exoribonuclease family member 3)
- GDE1 (glycerophosphodiester phosphodiesterase 1)
- GET3 (guided entry of tail-anchored proteins factor 3, ATPase)
- GINS4 (GINS complex subunit 4)
- GLI3 (GLI family zinc finger 3)
- GMIP (GEM interacting protein)
- GOLGA8B (golgin A8 family member B)
- GPHN (gephyrin)
- H1-3 (H1.3 linker histone, cluster member)
- HIRA (histone cell cycle regulator)
- ID1 (inhibitor of DNA binding 1)
- IL17RA (interleukin 17 receptor A)
- ILK (integrin linked kinase)
- KANSL1L (KAT8 regulatory NSL complex subunit 1 like)
- KDELR1 (KDEL endoplasmic reticulum protein retention receptor 1)
- KMT5A (lysine methyltransferase 5A)
- KPTN (kaptin, actin binding protein)
- MGAT4B (alpha-1,3-mannosyl-glycoprotein 4-beta-N-acetylglucosaminyltransferase B)
- MPDU1 (mannose-P-dolichol utilization defect 1)
- P2RX4 (purinergic receptor P2X 4)
- PDIA3 (protein disulfide isomerase family A member 3)
- PGD (phosphogluconate dehydrogenase)
- PHACTR4 (phosphatase and actin regulator 4)
- PLK1 (polo like kinase 1)
- PLP2 (proteolipid protein 2)
- PLPP2 (phospholipid phosphatase 2)
- POGK (pogo transposable element derived with KRAB domain)
- PPP2R1A (protein phosphatase 2 scaffold subunit Aalpha)
- PSENEN (presenilin enhancer, gamma-secretase subunit)
- PSMC3 (proteasome 26S subunit, ATPase 3)
- QTRT1 (queuine tRNA-ribosyltransferase catalytic subunit 1)
- RASSF1 (Ras association domain family member 1)
- RIPK1 (receptor interacting serine/threonine kinase 1)
- RNF146 (ring finger protein 146)
- S100A7 (S100 calcium binding protein A7)
- SCAMP2 (secretory carrier membrane protein 2)
- SCMH1 (Scm polycomb group protein homolog 1)
- SCYL2 (SCY1 like pseudokinase 2)
- SEMA4A (semaphorin 4A)
- SH3BGRL3 (SH3 domain binding glutamate rich protein like 3)
- SH3GLB2 (SH3 domain containing GRB2 like, endophilin B2)
- SLC1A5 (solute carrier family 1 member 5)
- SLC25A1 (solute carrier family 25 member 1)
- SLC25A28 (solute carrier family 25 member 28)
- SLC27A5 (solute carrier family 27 member 5)
- SLC35H1 (solute carrier family 35 member H1)
- SNX17 (sorting nexin 17)
- SOX12 (SRY-box transcription factor 12)
- SOX3 (SRY-box transcription factor 3)
- STK16 (serine/threonine kinase 16)
- SULT2B1 (sulfotransferase family 2B member 1)
- SYNE2 (spectrin repeat containing nuclear envelope protein 2)
- SYTL2 (synaptotagmin like 2)
- TCTA (T cell leukemia translocation altered)
- TCTN1 (tectonic family member 1)
- TLE5 (TLE family member 5, transcriptional modulator)
- TM7SF2 (transmembrane 7 superfamily member 2)
- TMC7 (transmembrane channel like 7)
- TMEM230 (transmembrane protein 230)
- TMEM254 (transmembrane protein 254)
- TNFRSF12A (TNF receptor superfamily member 12A)
- TRABD (TraB domain containing)
- TRPM4 (transient receptor potential cation channel subfamily M member 4)
- UBE2M (ubiquitin conjugating enzyme E2 M)
- USB1 (U6 snRNA biogenesis phosphodiesterase 1)
- YIPF5 (Yip1 domain family member 5)
- ZBTB48 (zinc finger and BTB domain containing 48)
- ZFYVE21 (zinc finger FYVE-type containing 21)
- ZMAT5 (zinc finger matrin-type 5)
- ZNF282 (zinc finger protein 282)
- ZNF652 (zinc finger protein 652)
